Organism: Homo sapiens
Source: Harmonizome dataset NIBR DRUG-seq U2OS MoA Box Gene Expression Profiles
Set type: drug perturbation
Association: gene-drug perturbation associations by differential expression of gene following drug perturbation
Measurement: gene expression by RNA-seq

Increased expression (4):
- PGP (phosphoglycolate phosphatase)
- VAPA (VAMP associated protein A)
- DISP3 (dispatched RND transporter family member 3)
- CDC20 (cell division cycle 20)

Decreased expression (12):
- SUGP2 (SURP and G-patch domain containing 2)
- GJD3 (gap junction protein delta 3)
- DHX9 (DExH-box helicase 9)
- ELAVL1 (ELAV like RNA binding protein 1)
- OXCT1 (3-oxoacid CoA-transferase 1)
- MSTO1 (misato mitochondrial distribution and morphology regulator 1)
- EIF2B1 (eukaryotic translation initiation factor 2B subunit alpha)
- SLC25A38 (solute carrier family 25 member 38)
- KANK2 (KN motif and ankyrin repeat domains 2)
- TM4SF1 (transmembrane 4 L six family member 1)
- VTI1B (vesicle transport through interaction with t-SNAREs 1B)
- NCBP2AS2 (NCBP2 antisense 2 (head to head))

Set: CA-96-UO48_0.01uM
Dose=0.01uM, 4,4'-Dimethoxybenzil, Carboxylesterase Inhibitors targeting CES1, CES2, CES3, CES1P1, CES5A (Novartis, 71043)
Link: https://pubchem.ncbi.nlm.nih.gov/compound/71043
